GSE154464_1_v_3_cdk6_mouse
Mus musculus (genes given as human orthologs), Harmonizome dataset RummaGEO Gene Perturbation Signatures

rna seq hpclsk cdk6 wt replicate strain background c57bl/6n haematopoetic stem/progenitor cells /variation untransformed vs rna seq hpclsk bcrablp210 cdk6 ko replicate strain background c57bl/6n haematopoetic stem/progenitor cells /variation transformed (RummaGEO, )

Study: GSE154464
Link: https://rummageo.com/term-search?q=GSE154464
Set type: gene perturbation
Association: gene-gene perturbation associations by differential expression of genes across RNA-seq samples from NCBI GEO
Measurement: gene expression by RNA-seq

Increased expression (516):
AAK1, ABCA2, ABCA7, ABCC2, ABHD15, ABHD5, ABR, ABTB1, ACBD3, ACOX3, ACTR2, ADGRG3, ADORA2B, AFF1, AIFM2, ALDH1A2, ALOX5AP, ANKRD12, ANKRD13D, ANKRD16, ANKRD44, ANKS3, ANXA6, AP1G1, AP1M2,
AP3M2, AP4B1, AP5B1, AP5Z1, AQP9, ARAF, ARAP3, ARFGAP1, ARFGAP3, ARHGAP30, ARHGAP45, ARID3B, ARID4B, ARL8A, ARPC5, ARRB2, ATG7, ATP6V0A1, ATP6V0B, ATP9B, B3GALT1, B4GALT5, B4GALT7, BAIAP3, BAZ2A,
BAZ2B, BBLN, BBS10, BCAR3, BCORL1, BID, BLCAP, BROX, C16orf54, C6orf120, C6orf47, CABIN1, CACNG8, CAMK2G, CARD19, CCDC88B, CCM2, CCND2, CCNG1, CCNL2, CCR1, CD200R1, CD300A, CD300LF, CD33,
CD37, CD52, CD63, CD84, CDC34, CDC37L1, CDC50A, CDK9, CDKN2B, CDO1, CDS2, CEACAM16, CENATAC, CERT1, CFLAR, CFP, CHKB, CHPF2, CLEC4E, CLK2, CLN3, COL20A1, CORO2A, CPA3, CPNE2,
CPT1A, CSDE1, CSF2RB, CSNK1G1, CTR9, CYB5R1, CYP11A1, CYTH4, DBN1, DCLRE1C, DCTN6, DCUN1D3, DDHD2, DDIT4, DENND1C, DENND3, DENND4B, DENND4C, DHRS1, DMXL2, DNAJC16, DNM2, DOCK5, DOK3, DOP1B,
DTNBP1, DTX4, DUSP4, DYRK1B, E4F1, EAF1, EDEM1, EEA1, EHBP1L1, EHD1, EIF4G3, ELMO2, ELOA, EMC1, EMILIN2, ENAH, ENTPD7, ENTR1, EPB41L4B, EPG5, ERCC6, ESD, ESRRA, ESS2, ESYT2,
EXOC8, EZH1, FAAH, FAM222B, FAR1, FASTK, FBXL18, FBXL2, FBXO28, FCER1G, FCHO2, FCHSD1, FES, FGL2, FXR2, FXYD4, FXYD5, FZR1, GAB3, GABBR1, GALNT6, GBA1, GCLC, GCLM, GCNT1,
GDI1, GDI2, GDPD3, GDPGP1, GFOD1, GGA1, GGA3, GGNBP2, GIGYF1, GLB1, GLIPR1, GLRX, GMIP, GNAI2, GNS, GOLGA1, GOLGA2, GOLGA4, GOLGB1, GPATCH11, GPR107, GPR34, GRAMD1B, GRINA, GSN,
GSR, GTPBP2, HACD3, HAO1, HGS, HIP1R, HSPBAP1, HYAL2, IFFO1, IGFBP7, IL10RA, IL18R1, IL18RAP, INSYN1, INTS6L, IQGAP1, IRAK2, ITGAV, ITGB2, ITGB7, ITM2B, IVL, IZUMO4, JAK2, JRKL,
KDM4A, KHDC4, KIAA2013, KLC2, KLHL18, KLHL2, KLHL20, LAMA5, LAPTM5, LARP4B, LASP1, LCE6A, LCOR, LDLRAP1, LENG8, LEPROTL1, LFNG, LGALS4, LIG4, LIME1, LIMK2, LMNTD2, LMTK1, LPAR6, LPP,
LRMDA, LRP12, LRRFIP1, MAFG, MAN2A2, MAP2K4, MAP4, MAPK8IP3, MAPKBP1, MARCHF8, MARCHF9, MAST3, MAU2, MBOAT1, MED24, METRNL, MGAT1, MIA3, MICAL1, MLKL, MMP27, MMS19, MOCOS, MPC1, MRTFB,
MUC20, MYH9, MYO1G, MYO9B, NAPA, NBEAL2, NCSTN, NDFIP1, NDOR1, NEDD9, NFAM1, NGLY1, NIBAN1, NIN, NISCH, NOTCH1, NPTN, NRBP1, NT5E, NTNG2, OGT, OS9, OSBPL11, OSBPL3, OSBPL5,
OSGIN1, P2RX4, PAPSS2, PARP11, PAXBP1, PAXX, PCSK7, PDE1B, PDLIM5, PDLIM7, PEX26, PGD, PHF1, PHF12, PHKG2, PHOSPHO1, PIAS4, PIGR, PIK3CD, PIK3R2, PILRA, PITPNM1, PLB1, PLD3, PLEC,
PLEKHM2, PLIN3, PLK3, PLP2, PLXDC2, PLXND1, PNPLA7, POLH, POLK, PPCDC, PPOX, PRDX5, PREPL, PRKAA1, PRKAG1, PRKCD, PRRC1, PRRC2C, PSME4, PSTPIP2, PTGIR, PTGR3, PTPN23, PTPN5, PTPN9,
PTPRT, RAB11FIP4, RAB19, RAC2, RAF1, RANBP10, RARA, RASGRP4, RASSF9, RBM5, RBMS1, RBPJ, RETREG3, RGL2, RGP1, RGS14, RHBDD1, RHBDF2, RIC8A, RIN3, RIOK3, RMC1, RMND5B, RND1, RNF111,
RNF123, RNF217, RNF40, RNF41, ROCK1, ROGDI, RPS6KA1, RSRP1, RSU1, SAFB2, SEC11C, SEC24A, SEC24C, SECISBP2L, SEL1L, SELPLG, SEMA4A, SEMA4B, SESN2, SFI1, SHARPIN, SHPRH, SIDT2, SIPA1L1, SLC26A3,
SLC35A5, SLC36A3, SLC37A3, SLC38A12, SLC39A8, SLC41A3, SLC44A2, SLC48A1, SLC61A1, SLC66A3, SLC6A9, SLC7A11, SLC9A9, SMCR8, SMIM14, SNUPN, SNX11, SNX32, SNX4, SOCS2, SPAG9, SPHK2, SPINT2, SPRING1, SPRYD3,
SQSTM1, SRGN, SRXN1, SSR2, SSR4, ST8SIA4, STAM2, STIM2, STK38, STOML1, STX3, STX5, SURF4, SYNJ1, SYNJ2, SYTL1, SYTL3, TAFAZZIN, TALDO1, TBC1D10B, TBCE, TBCEL, TBK1, TECPR1, TEPSIN,
TFE3, THOC1, TIPE2, TMED4, TMEM127, TMEM154, TMEM170A, TMEM214, TMEM229B, TMEM63B, TMEM68, TMEM87B, TMPPE, TMPRSS7, TNFSF13B, TOB2, TOR4A, TP53INP2, TPBG, TRABD, TRAPPC14, TRAPPC6B, TRIB3, TRIM11, TRIM39,
TRIO, TRPS1, TRPV2, TSPAN31, TTC13, TULP4, UBP1, UBTD1, UCP2, UGGT2, UNC45A, UNKL, USO1, USP29, VASN, VASP, VMP1, VPS37A, VPS4B, WDR48, WDR81, WWP2, XBP1, YPEL5, YWHAG,
ZBTB3, ZBTB7A, ZBTB7B, ZC3H11A, ZC3H13, ZC3H7A, ZFAND6, ZFC3H1, ZFR2, ZFYVE26, ZGPAT, ZNF217, ZNF276, ZNF322, ZNF513, ZSWIM8

Decreased expression (691):
PLAAT3, ZNF521, H3-3A, IFT25, YIF1B, VRK3, CNBP, GCNT4, ANGPT1, USP37, SLAMF1, MECOM, KIAA1671, RALGPS2, RIC3, DOCK7, HMGN1, RSAD1, FAM181B, DIAPH3, HOXA6, SLC41A1, HNRNPC, SMIM5, NAP1L1,
RBL1, THAP12, TMEM176B, MCM7, WEE1, ISY1, PRPF19, HDGF, SORBS1, SMAD3, PABIR2, FIGNL1, SMAD1, KLF10, PRPS1, ACACB, GCNT2, SLC46A3, TMEM131, ETAA1, MCM6, TSR2, CENPS, SUMO2, LRRC75A,
TMEM267, PPP1R26, ITGB4, ILF3, KIT, HNRNPA0, CENPV, ANKH, GTF2H3, FRAT2, TMEM39B, OCRL, MTARC2, SLC22A5, KTI12, ARB2A, PXMP2, EIF3E, DCTPP1, MDFI, RPA2, HNRNPD, ZNF496, MPP2, MANSC1,
TTC32, PHC1, AKAP11, OSER1, SMC1A, XKR5, RFC5, QSER1, OBSL1, CASP7, RRM1, LUZP2, CPNE3, RBM48, COL4A1, EIF4EBP2, AIG1, NONO, MAD2L1, RAD54L, H1-10, SLAIN1, ZMYND19, FOXN3, CNTLN,
CNNM4, GOLM2, DGKK, CDCA7L, BATF2, HOXA5, MBD3, HOXA4, POFUT3, LMNB1, IFT80, RFC3, SENP1, CDIN1, PRXL2C, GMDS, SDHA, VAMP3, EEFSEC, ARRDC3, TTC27, NUP107, MORC4, GSTCD, UBE2E2,
GGACT, SHANK3, SOCS3, DSCC1, FAM184A, DET1, ZCCHC24, CYB5R5, PECR, ATP5F1A, ZG16, SNRPE, SPNS2, MCM4, RTL6, CMSS1, RFC4, RPL13, ABHD17B, NSMCE4A, METTL18, RAD51C, MSANTD3, RPL21, PPP1R9B,
USP54, SGF29, CMTM4, ANKRD29, GTF2I, ZNF367, TSPAN3, PARP1, TFDP2, XRCC5, SLC20A2, DHFR, ELP4, SNRNP40, ICAM4, EIF2A, VDAC1, MCM3, TNFSF10, DCK, SSRP1, NFIA, TRAM1, DCUN1D1, PLXNC1,
POLR2H, ARID1B, BCL11A, SKP1, LIG1, PRDX4, DTD1, HMCES, SCARF1, CMC2, ISOC1, ZBTB14, ZC3H7B, CTNNAL1, CHAMP1, INSL6, MRRF, NTHL1, MPL, GCHFR, FEN1, PAPSS1, TMCC2, FGD1, CA3,
AKR1B1, NDC1, ATMIN, TOPBP1, TK1, DTYMK, USP39, LRRC8B, EIF3L, PLCB3, KARS1, POLA2, CENPK, FAM149B1, PTBP1, EYA1, DTL, HLA-DMA, CDCA7, NTN4, WDPCP, CRYL1, SUCLG2, SPC24, NOP58,
MYCT1, CAVIN1, MCAT, OSBPL1A, SAAL1, EPHX4, HNRNPK, POLD1, SMARCC1, E2F6, GIMAP1, PARM1, ORC1, TOP2A, EPOR, EHD2, HAUS4, MRPL42, CALCRL, LYSMD2, C12orf57, NFATC3, BCAS2, SF3B6, SHFL,
DROSHA, FOXO1, MAGED2, HOXA7, PTH1R, RBM22, EPOP, AKIP1, CGN, ITM2A, GPR161, HNRNPF, JSRP1, HSPA8, EXO1, GEMIN8, MARCHF6, CBX3, NWD1, SALL2, STMN1, CDKN2C, IFIH1, BRCA2, CTNNBL1,
JAK3, THEM6, HNRNPLL, TSPAN4, PDS5B, MKRN3, TMPO, BTF3L4, TDP1, MEIS1, C3orf80, PRKCH, SEMA6B, HPF1, RBBP4, C1orf198, SNU13, TRERF1, ART4, FGF10, GULP1, CGAS, PSD3, CSRP1, UBE2L6,
HSPBP1, ATIC, NCAPH2, NRARP, DECR1, TUFT1, DNMT3B, POLR2D, MAP3K13, CARD11, ISCA1, PABPC1, OSGEP, MPRIP, CDK5RAP2, CTDSPL, NADK2, TUBA1B, KLHL7, IPO11, POLE2, DDAH2, FKBP4, HNRNPA3, CDKL5,
KHK, CHD1L, ZNF706, PSIP1, THOC3, CA2, PRMT3, POLD2, STIP1, ANP32B, PHF14, BOK, SUV39H2, TRIM27, MACROD1, RDX, BZW2, NFYB, SLC39A10, APLF, PCNP, AVEN, TMEM41A, GNAT2, TICRR,
GBX2, EZH2, TOM1L1, CDT1, SF3A3, GAS2L3, NUDT19, UBE2E3, VARS1, ORC6, HMGN5, GMPR, SCMH1, SCLT1, ARL15, ALAD, NUP85, PDGFD, POLR1F, SNRPG, HMGB2, POLE, SNRPD1, TAMM41, DCTD,
SNRPD3, PRCP, SSBP3, TMEM215, H2AX, TCOF1, NYNRIN, PRIM2, CABYR, BAHCC1, METRN, POLR2M, TEX30, IFIT2, TPK1, HOXA2, SGCB, LMO2, MDC1, DEK, MRPL52, CEP41, MLLT1, CASP8AP2, NAPRT,
ITGB3BP, TMCO1, CHAF1B, RBBP7, SEPTIN6, PUS3, L3HYPDH, CTNND1, TCF7L2, FAM221A, TRAF6, FGGY, MAP2K6, DOCK1, TFAP4, UROD, VASH2, NCOA7, RPS6KA3, IMPDH2, USP1, ZNF184, PIH1D1, TMEM176A, GPHN,
POLA1, PHLDB1, CEP78, ZNF354C, CHCHD6, SHF, UNG, TMTC4, ITIH5, STXBP4, CENPQ, PARD6G, UBA2, MTFR2, TBC1D32, DYNLL2, MCM2, MTHFD1, PNKD, SCML4, RIPOR1, KRT10, TAF5L, FAM120C, KAT2A,
ENOX2, PIGN, SIAH2, COXFA4, PCDH7, MAP7, SLC18B1, AGO1, H2AZ2, MTCL2, CCP110, ZCCHC2, RFTN1, TSPAN6, HNRNPH2, NOP10, TTC8, SHLD3, PCBP3, IL17RE, CRYZ, DENND2C, MAST4, BUB1B, ACR,
ABCB10, MATR3, LDHB, SPTA1, AKR1E2, HDAC2, LGALSL, ERF, NASP, PHF19, ZC4H2, SIAE, TFR2, DCPS, GTF3A, TTLL10, SMIM10L2A, TTC3, CCDC120, UHRF1, ZBED3, VANGL2, ZBTB12, CLCC1, SLC35A1,
SPATA18, TGIF2, RDM1, OR10X1, PSMB9, ADAMTS3, CLN6, STAT5A, ACSF2, RNF227, SUPT16H, SNRPF, PRKCE, RCC2, TSN, CDC26, SFRP2, MSH2, SRD5A1, RNF187, DNPH1, CENPM, COX20, ADK, CDK4,
SLBP, ADGRG1, ROBO2, SIVA1, RNF168, SLC7A4, ANGEL2, NUMA1, MUC13, CTDP1, SLC40A1, STARD7, CBX5, NAA10, GPAM, SMIM1, HK1, FH, TMEM106C, FZD6, NT5DC1, PDE12, IFT140, ELK3, PRODH,
PMEPA1, H2AZ1, PCNA, AQP1, DNAJC9, FCHSD2, CEP83, CTCF, PPM1K, CCDC34, ERCC6L2, SERPINF1, ANP32E, VAMP5, BANF1, CALHM6, TIMM17B, HTATSF1, PBK, ZBTB10, IPO5, MAD2L2, TBC1D4, ATM, HSCB,
NRM, PITPNM2, NDRG3, PANK1, NUP62, CENPB, JPT2, KCTD14, TGFBR3, ARMCX6, PHETA2, BAG2, HIKESHI, BOC, ZSWIM5, NMNAT3, TAF6, AMIGO1, CALML4, ELF2, TIPIN, LRRC42, CAD, CLSPN, PPM1L,
PHF6, ACCS, POU2AF3, PRPS2, KIAA1958, CHAF1A, SUPT3H, PYCR3, ZFP41, CROCC, PRADC1, DLG3, CCNA2, TUBB, THUMPD1, RALY, PCLAF, HOXA3, DNAJB1, OTUD1, TBX4, TRIP6, IL6ST, LRRC66, PARN,
TFAM, RUNX3, PRIM1, HS6ST2, AK3, TCEAL8, STEAP3, PPIC, FBL, NUDT21, F2RL3, PPIE, TRAF4, C12orf56, UBR7, SMIM13, RAB13, PKN3, FAM110B, IL27RA, NIFK, PRDX2, EPSTI1, EFR3B, ZFAND1,
E2F7, ANXA9, ZNF185, VSIG10, MRE11, PIK3C2B, USP6NL, TRIM28, KLF11, NEURL1B, DNMT1, CUL7, ARHGEF5, KTN1, HSPA14, QDPR, SERINC3, VLDLR, UBTD2, OXCT1, ETV6, MBNL3, RCN1, ELF1, PAK1,
CENPP, CYP4B1, MCM5, ALMS1, SFXN2, SYTL5, TBC1D14, FBXO2, SLC43A1, PSMB10, TRIM44, FXN, NEMP2, MDH1, RCOR2, SPRY1
